Gene set: G-Quadruplexes Upstream Reading Frames GSE105082 1
Species: Homo sapiens
Database: Enrichr library RNAseq Automatic GEO Signatures Human
Study: GSE105082
Set type: genes differentially expressed between conditions of a GEO RNA-seq study

Up-regulated or higher (250):
PITX1, KRT8P33, AHRR, SMPD1, ANKHD1-EIF4EBP3, MARCKSL1, VPS37B, USP2, RHBDD2, MRC2, ALPI, SAP130, GTF2IP13, C1QTNF3-AMACR, APOBEC3C, BCAM, PDGFRB, PDLIM1, A4GALT, ECH1, CKB, ZCCHC24, CRIP2, RP11-544M22.13, CDA,
MN1, ACTMAP, SLC44A2, CASTOR2, MTRNR2L3, DAPK1, HSPB7, GABRP, TENT5B, ZNF219, RBPMS2, MT-CO3, KRT18P16, PTGS1, ALPG, FXYD5, DCLK2, WNT6, H1-10, LMTK1, PNPLA2, ADAMTSL4, CETP, A2M, CITED2,
PRAF2, CDK11B, RP11-402J6.3, GAL, NOTUM, BDKRB2, HIRIP3, NPDC1, VTN, EFHD1, SLC68A1, SLC43A3, JUP, TNFSF9, CCN5, KRT8P45, MYADM, DMPK, RTN4RL2, TLE2, KCNK3, RTL8A, TECR, MMP24, COL9A3,
KRT8P49, STUM, MAOB, FAM234A, RPS28, CSTB, NRGN, GPR137, ALPP, GAMT, KRT8P36, KCNQ1, MT-ATP6, NDUFA7, NOS1AP, H2BC20P, SBK2, CDC42BPG, MDH2, MUC1, MTRNR2L10, CRABP2, PTK2B, MTATP6P1, SMDT1,
AC073610.5, TBXA2R, OBSL1, MYL9, C1orf226, AFF1, RP11-302I18.1, AC234582.1, NAPRT, TIMP1, DHRS3, MTRNR2L8, DTNBP1, MT-ND1, MTRNR2L4, PDZD2, CDK18, RAB36, ENO3, AP2A1, KRT8P3, KRT8, TNFSF13, ULK1, PRSS56,
KRT18, SPINT1, FA2H, CTD-2132N18.3, MT-ND2, FOXL2, NECTIN2, HES4, CTD-2369P2.12, NPAS1, ZNF358, TRIM29, CHST13, ABHD8, PKDCC, UPK3B, ANAPC2, CYB5R3, SLC25A6, IFITM2, NR4A1, COASY, LSR, GABARAP, FEZF2,
PPP1R13L, SLC25A35, MTCO3P12, CITED4, ZNF503, ADGRL1, PLEKHG2, RPL28, HCFC1R1, AGPAT2, MED15, TMEM214, GRINA, HOXC13, MEOX1, CXXC5, PRDM1, APOBEC3B, P2RY6, ATP6V0C, C1QL1, PGLS, NRSN2, KLHL29, HIGD2A,
MRPS2, AC254944.1, ADAMTSL5, CYSTM1, COL1A1, ARHGAP32, STXBP1, S100A11, HSPB1, TP53I11, PSKH1, KRT8P11, MTRNR2L12, KCNK15, RASL11A, RP11-466H18.1, FBLN7, ATF5, AC010970.2, ZNF579, NHERF2, KRT8P41, CDK2AP2, KRT18P2, BMF,
DCXR, ZNF90P3, LHX2, INPP5J, CHCHD10, IGFLR1, KRT8P35, MACROD1, GIPC3, FBXL15, CSPG4, TIMP3, CASKIN2, IFITM3, ELF3, SLCO3A1, PRR14, H1-0, NCCRP1, CDK9, ARVCF, CDH5, CFD, ADGRB2, KRT8P5,
LHPP, CTIF, PIK3C2B, GCHFR, AC004057.1, CIB1, ANKRD13C-DT, INHA, PIGQ, PKIB, RPS15, CDR2L, SPHK2, ZDHHC12, TJP3, SELENOM, CEBPD, WNT9A, NYAP2, MSLN, NRM, EPB41L1, MTND2P28, LLGL2, FNDC10

Down-regulated or lower (250):
AASDHPPT, ABCC2, AC013461.1, AC090094.1, AC243687.1, ACSL5, AD000671.6, ADAM10, ADAM17, ADAM9, ADORA2B, AGPAT5, AIMP1, AKAP9, AKR1C1, AKR1C3, AL135787.1, ALG10, ANGEL2, ANXA1, AOX1, AP000580.1, AP1AR, ARAP2, ARSJ,
ASPH, ATP10D, ATP11B, ATP11C, ATP2B1, B3GLCT, BCAT1, BCL2, BET1, BIRC3, BMI1, BTN3A1, BTN3A2, CANX, CARNMT1, CASP3, CASP4, CCDC66, CCN3, CCND1, CCPG1, CD46, CDK6, CEMIP2, CEP295,
CEP85L, CETN3, CFAP251, CLDN12, CLIP4, CPD, CREBZF, CREM, CRLF3, CRYBG1, CTD-2290C23.2, CTSL, CXCR4, CYB5B, DCBLD1, DGKE, DIPK1A, DIXDC1, DMD, DMTF1, DST, DUSP4, DUSP6, EEF1A1P19, EGF,
EIF1AXP1, EIF4EP2, EIF5, EIF5A2, EML4, EPGN, ERRFI1, ETV5, F3, FAIM, FAM76B, FAS, FDXACB1, FKBP14, FMNL2, FNIP2, FZD3, FZD6, GALNT1, GBE1, GCLC, GCM1, GFM2, GLCE, GLIPR1,
GNG12, GNPDA1, GOPC, GPD2, GPR183, GSR, GSTT2, GTF3C3, H4C15, HMGB1P5, HMMR, HNRNPA1P67, HOMER1, HSP90AB2P, HSPA13, IER3, IFNGR1, IL1RAP, IL6, IL6ST, IL7R, ITGA2, ITGA6, ITGAV, ITGB1,
JAG1, KBTBD11-OT1, KLHL8, KTN1, KYNU, LBR, LEMD3, LGR4, LIFR, LIMCH1, LMAN1, LMO7, LPCAT2, LRP12, LRP6, M6PR, MAL2, MALL, MAP2, MAP2K4, MAP3K1, MAP3K5, MARS1, MFAP3, MPHOSPH6,
NAMPT, NBN, NEDD4, NKTR, NOMO3, NPM1P27, NPM1P31, NQO1, OGFRL1, OSGIN2, OTUD3, OTUD6B, PACC1, PAG1, PAQR5, PDK4, PHLDB2, PLA2G4A, PNPT1, POLR3G, PPARG, PRKAA2, PTGS2, RAB27B, RANBP6,
RGPD8, RICTOR, RP11-1070B7.3, RP11-745O10.4, RP13-1032I1.10, RPS10-NUDT3, RRP15, SCLT1, SCYL3, SDC4, SEL1L3, SEMA3A, SHLD3, SINHCAF, SLC16A6, SLC1A6, SLC20A1, SLC26A2, SLC30A7, SLC35A3, SLC37A3, SLC38A2, SLC4A1, SLC6A15, SLC7A11,
SLC9A6, SMN1, SNAPC1, SNRNP48, SPRED1, SRGAP2D, SRXN1, STT3B, SUMO2P1, TAF1A, TAF4B, TFAM, TGFBR1, THAP12P7, TLR4, TMEM161B, TMEM38B, TMTC3, TMX1, TMX2-CTNND1, TNFRSF10A, TNFRSF11B, TNPO1, TRIM16, TRIM16L,
TRMT10A, TRMT13, TTC14, TTC17, TWF1P1, TXNRD1, URGCP-MRPS24, USP46, VCL, VMP1, VPS13A, WASH4P, WRN, XRCC2, ZBTB11, ZC3H12C, ZC3H15, ZFAND1, ZNF136, ZNF224, ZNF266, ZNF277, ZNF571, ZNF605, ZNF780A
